palbociclib_A-172
Homo sapiens, Harmonizome dataset Tahoe Therapeutics Tahoe 100M Perturbation Atlas

palbociclib perturbation in A-172 cell line (Tahoe Therapeutics)

Set type: drug perturbation
Association: gene-drug perturbation associations by differential expression of gene following drug perturbation
Measurement: gene expression by RNA-seq

Increased expression (100):
- PODXL (podocalyxin like)
- SERPINE1 (serpin family E member 1)
- TRIO (trio Rho guanine nucleotide exchange factor)
- KCNMA1 (potassium calcium-activated channel subfamily M alpha 1)
- AHNAK (AHNAK nucleoprotein)
- CACNA2D3 (calcium voltage-gated channel auxiliary subunit alpha2delta 3)
- FLNB (filamin B)
- PLAT (plasminogen activator, tissue type)
- HLA-B (major histocompatibility complex, class I, B)
- AHNAK2 (AHNAK nucleoprotein 2)
- MAP1B (microtubule associated protein 1B)
- ABCA1 (ATP binding cassette subfamily A member 1)
- FSTL1 (follistatin like 1)
- AKAP12 (A-kinase anchoring protein 12)
- HDAC9 (histone deacetylase 9)
- ACTG1 (actin gamma 1)
- DCLK2 (doublecortin like kinase 2)
- COL5A1 (collagen type V alpha 1 chain)
- PLEC (plectin)
- SQSTM1 (sequestosome 1)
- LOXL2 (lysyl oxidase like 2)
- DST (dystonin)
- CRIM1 (cysteine rich transmembrane BMP regulator 1)
- ITGA5 (integrin subunit alpha 5)
- SPTAN1 (spectrin alpha, non-erythrocytic 1)
- TLE4 (TLE family member 4, transcriptional corepressor)
- EGFR (epidermal growth factor receptor)
- FLNA (filamin A)
- KCNQ5 (potassium voltage-gated channel subfamily Q member 5)
- MYOF (myoferlin)
- ARHGEF10 (Rho guanine nucleotide exchange factor 10)
- EIF1 (eukaryotic translation initiation factor 1)
- THBS2 (thrombospondin 2)
- ZMIZ1 (zinc finger MIZ-type containing 1)
- CAVIN1 (caveolae associated protein 1)
- KLF7 (KLF transcription factor 7)
- KRT18 (keratin 18)
- UAP1 (UDP-N-acetylglucosamine pyrophosphorylase 1)
- ABL2 (ABL proto-oncogene 2, non-receptor tyrosine kinase)
- HIVEP2 (HIVEP zinc finger 2)
- ANKRD1 (ankyrin repeat domain 1)
- LOC112694756 (uncharaterized LOC112694756)
- GBE1 (1,4-alpha-glucan branching enzyme 1)
- RUNX1 (RUNX family transcription factor 1)
- MDM2 (MDM2 proto-oncogene)
- DCBLD2 (discoidin, CUB and LCCL domain containing 2)
- LIMCH1 (LIM and calponin homology domains 1)
- MBNL2 (muscleblind like splicing regulator 2)
- CANX (calnexin)
- PGK1 (phosphoglycerate kinase 1)
- ITGA3 (integrin subunit alpha 3)
- PLOD2 (procollagen-lysine,2-oxoglutarate 5-dioxygenase 2)
- COL8A1 (collagen type VIII alpha 1 chain)
- MPRIP (myosin phosphatase Rho interacting protein)
- HLA-C (major histocompatibility complex, class I, C)
- L1CAM (L1 cell adhesion molecule)
- RND3 (Rho family GTPase 3)
- RNF213 (ring finger protein 213)
- ELL2 (elongation factor for RNA polymerase II 2)
- SEPTIN9 (septin 9)
- BHLHE40 (basic helix-loop-helix family member e40)
- NFE2L1 (NFE2 like bZIP transcription factor 1)
- MYH9 (myosin heavy chain 9)
- PCDH7 (protocadherin 7)
- AFF4 (ALF transcription elongation factor 4)
- TRAM2 (translocation associated membrane protein 2)
- SPTBN1 (spectrin beta, non-erythrocytic 1)
- ETS1 (ETS proto-oncogene 1, transcription factor)
- EXOC6B (exocyst complex component 6B)
- IGFN1 (immunoglobulin like and fibronectin type III domain containing 1)
- OGA (O-GlcNAcase)
- PRKAG2 (protein kinase AMP-activated non-catalytic subunit gamma 2)
- CSTB (cystatin B)
- NCOR2 (nuclear receptor corepressor 2)
- BACE2 (beta-secretase 2)
- NEK7 (NIMA related kinase 7)
- PRELID2 (PRELI domain containing 2)
- SLC39A11 (solute carrier family 39 member 11)
- ARFGEF3 (ARFGEF family member 3)
- PICALM (phosphatidylinositol binding clathrin assembly protein)
- DLGAP4 (DLG associated protein 4)
- FMN2 (formin 2)
- GPRC5A (G protein-coupled receptor class C group 5 member A)
- STAT1 (signal transducer and activator of transcription 1)
- PFKP (phosphofructokinase, platelet)
- EIF4H (eukaryotic translation initiation factor 4H)
- TUFT1 (tuftelin 1)
- PIEZO1 (piezo type mechanosensitive ion channel component 1 (Er blood group))
- TMSB4X (thymosin beta 4 X-linked)
- KRT8 (keratin 8)
- TRABD2B (TraB domain containing 2B)
- ATXN1 (ataxin 1)
- DENND1A (DENN domain containing 1A)
- LPP (LIM domain containing preferred translocation partner in lipoma)
- IMMP2L (inner mitochondrial membrane peptidase subunit 2)
- OPTN (optineurin)
- ANKRD11 (ankyrin repeat domain 11)
- BNIP3 (BCL2 interacting protein 3)
- P4HB (prolyl 4-hydroxylase subunit beta)
- ALCAM (activated leukocyte cell adhesion molecule)

Decreased expression (100):
VIM TMSB10 PTMA MT2A UBC NUCKS1 CENPF COL3A1 SMC4 ZFP36L1 SCD POTEF TOP2A RRM2 COL1A2 MARCKS MKI67 IGFBP3 STC1 S100A6 COL5A2 DIAPH3 TPM4 HSP90AA1 FTL
HSP90AB1 RPLP1 ADAMTS6 ARL6IP1 LOX B2M FRMD4A DEK PKM CD44 TAGLN2 TFPI CALM1 ZC3HAV1 SLC38A1 SOD2 SLC25A37 SEMA5A DIRAS3 LMNA SPARC SERPINE2 CBX3 PDE4D GNAS
PFN1 SEPTIN7 ASPM TPX2 ANLN HMGB1 SMIM44 HSPA5 LIMS1 CD99 SUCNR1 PCBP2 KPNB1 ENO1 RBM25 PHLDA1 RPS6 ASPH RPL23 SMC3 TMEM158 TAX1BP1 BAZ1B IFIT3 MYADM
BRCA1 TUBA1B HMGB2 RPS27A IFIT2 CENPK DHRSX ARL4C SYNE2 PSIP1 HSPB1 ZNF207 ITGB1 NSD2 TAF15 MAP4K4 ACBD3 RRM1 FOSL1 RACK1 ATAD2 HELLS ARID4B KIF18B RPS24
